# CPC006 LOVO 6H-ingenol 3, 20-dibenzoate-10.0

Organism: Homo sapiens
Source: Enrichr library LINCS L1000 Chem Pert
Set type: genes differentially expressed after treatment with a drug or compound
Resource: https://clue.io/

Up-regulated or higher (100):
- ATG9A (autophagy related 9A)
- AURKA (aurora kinase A)
- ABCE1 (ATP binding cassette subfamily E member 1)
- TCF21 (transcription factor 21)
- RAD51C (RAD51 paralog C)
- ZSCAN5A (zinc finger and SCAN domain containing 5A)
- ABHD2 (abhydrolase domain containing 2, acylglycerol lipase)
- CYP3A43 (cytochrome P450 family 3 subfamily A member 43)
- KIF2C (kinesin family member 2C)
- ARID5B (AT-rich interaction domain 5B)
- L1CAM (L1 cell adhesion molecule)
- GOLGA2 (golgin A2)
- COPZ2 (coat protein complex I subunit zeta 2)
- IGFBP2 (insulin like growth factor binding protein 2)
- TCERG1 (transcription elongation regulator 1)
- DCT (dopachrome tautomerase)
- FOXG1 (forkhead box G1)
- ICMT (isoprenylcysteine carboxyl methyltransferase)
- CLDN7 (claudin 7)
- PPIL2 (peptidylprolyl isomerase like 2)
- ATXN2L (ataxin 2 like)
- BCAN (brevican)
- CCND2 (cyclin D2)
- ZNF821 (zinc finger protein 821)
- ACOX1 (acyl-CoA oxidase 1)
- ADH5 (alcohol dehydrogenase 5 (class III), chi polypeptide)
- CCR9 (C-C motif chemokine receptor 9)
- ZSWIM1 (zinc finger SWIM-type containing 1)
- ARHGAP25 (Rho GTPase activating protein 25)
- SEC22B (SEC22 homolog B, vesicle trafficking protein)
- IL13RA1 (interleukin 13 receptor subunit alpha 1)
- SH3BP5 (SH3 domain binding protein 5)
- PMP22 (peripheral myelin protein 22)
- ASIC2 (acid sensing ion channel subunit 2)
- RARB (retinoic acid receptor beta)
- CACNG5 (calcium voltage-gated channel auxiliary subunit gamma 5)
- CDC14B (cell division cycle 14B)
- BLTP1 (bridge-like lipid transfer protein family member 1)
- ALDH18A1 (aldehyde dehydrogenase 18 family member A1)
- CLN8 (CLN8 transmembrane ER and ERGIC protein)
- NR2F6 (nuclear receptor subfamily 2 group F member 6)
- GAR1 (GAR1 ribonucleoprotein)
- ENPP1 (ectonucleotide pyrophosphatase/phosphodiesterase 1)
- HLF (HLF transcription factor, PAR bZIP family member)
- ST3GAL6 (ST3 beta-galactoside alpha-2,3-sialyltransferase 6)
- SQOR (sulfide quinone oxidoreductase)
- ATP5F1D (ATP synthase F1 subunit delta)
- RREB1 (ras responsive element binding protein 1)
- NPBWR2 (neuropeptides B and W receptor 2)
- ATP13A1 (ATPase 13A1)
- ITGB3 (integrin subunit beta 3)
- HDC (histidine decarboxylase)
- CACNG4 (calcium voltage-gated channel auxiliary subunit gamma 4)
- CNPY2 (canopy FGF signaling regulator 2)
- CREB3L1 (cAMP responsive element binding protein 3 like 1)
- NEDD4L (NEDD4 like E3 ubiquitin protein ligase)
- DKK3 (dickkopf Wnt signaling pathway inhibitor 3)
- OPRM1 (opioid receptor mu 1)
- CEP85 (centrosomal protein 85)
- FAM149B1 (family with sequence similarity 149 member B1)
- SYK (spleen associated tyrosine kinase)
- CHMP1B (charged multivesicular body protein 1B)
- ATP2B2 (ATPase plasma membrane Ca2+ transporting 2)
- AQP1 (aquaporin 1 (Colton blood group))
- IGFBP1 (insulin like growth factor binding protein 1)
- PNLIPRP2 (pancreatic lipase related protein 2 (gene/pseudogene))
- ANO2 (anoctamin 2)
- REX1BD (required for excision 1-B domain containing)
- SLC26A1 (solute carrier family 26 member 1)
- AP1M2 (adaptor related protein complex 1 subunit mu 2)
- CERS4 (ceramide synthase 4)
- FAM234B (family with sequence similarity 234 member B)
- ADCY2 (adenylate cyclase 2)
- EMSY (EMSY transcriptional repressor, BRCA2 interacting)
- ARPC2 (actin related protein 2/3 complex subunit 2)
- INTS3 (integrator complex subunit 3)
- PMPCA (peptidase, mitochondrial processing subunit alpha)
- KIAA0753 (KIAA0753)
- HLTF (helicase like transcription factor)
- B4GALT4 (beta-1,4-galactosyltransferase 4)
- TMT1A (thiol methyltransferase 1A)
- ACTG1 (actin gamma 1)
- CARMIL1 (capping protein regulator and myosin 1 linker 1)
- NUP93 (nucleoporin 93)
- AMACR (alpha-methylacyl-CoA racemase)
- LAMB4 (laminin subunit beta 4)
- COPS8 (COP9 signalosome subunit 8)
- ERBB3 (erb-b2 receptor tyrosine kinase 3)
- TMEM230 (transmembrane protein 230)
- DPYSL3 (dihydropyrimidinase like 3)
- EHD1 (EH domain containing 1)
- TERF2IP (TERF2 interacting protein)
- EPS8 (EGFR pathway substrate 8, signaling adaptor)
- NFKBIA (NFKB inhibitor alpha)
- DDX19A (DEAD-box helicase 19A)
- ATP2C1 (ATPase secretory pathway Ca2+ transporting 1)
- IL17RC (interleukin 17 receptor C)
- CALM1 (calmodulin 1)
- NOS3 (nitric oxide synthase 3)
- CORIN (corin, serine peptidase)

Down-regulated or lower (39):
ASGR2, ATP5PD, ATP6V0A1, CD3E, CDH2, COMMD8, CRY2, CTSE, CYP1A2, CYP2C9, CYP2E1, DPYSL4, ELL2, GM2A, GNL3L, GREM1, GYS1, HDGFL3, HTR3A, IGFALS, ITCH, ITGA4, JMJD7, KIF17, LARP4,
LRP10, NPRL3, NR1H2, PDE4DIP, PLPBP, PPP1R7, PSG3, PTPRF, RAB11FIP2, RECK, STAMBP, STX4, TAPBPL, TCP11L1
